# Mouse hippocampus 9 months vs 14 months GSE48911 aging:390

Organism: Mus musculus
Source: Enrichr library Aging Perturbations from GEO
Set type: genes differentially expressed between older and younger samples
Resource: http://www.ncbi.nlm.nih.gov/geo/

Up-regulated or higher (494):
2310022B05Rik 2900097C17RIK 3110073H01Rik Abhd3 Abr Aco2 Actn4 Actr2 Actr3 Adcy1 Adgrb2 Adgrl1 Ahcyl1 Akirin2 Amfr Amph Ank Ap2b1 Ap2m1 Apbb1 Arf1 Arf3 Arhgdia Arhgef9 Arl1
Arl2bp Arl6ip1 Arl6ip5 Arl8a Arl8b Arpc1a Arpc4 Arxes2 Astn1 Atl1 Atp1a1 Atp1a2 Atp1a3 Atp1b2 Atp2b1 Atp5pb Atp5po Atp6ap1 Atp6v0b Atp6v0c Atp6v0d1 Atp6v0e2 Atp6v1a Atp6v1c1 Atp6v1d
Atxn7l3 AW046287 AY036118 B2m B3GNT1 B4galt6 Bex1 Bhlhe22 Brinp1 Brk1 Bsg C030034E14Rik C1ql3 Ca2 Hpca Cacybp Cadm1 Cadm4 Calm1 Calm3 Caln1 Calr Camk2a Camk2b Camk2n2
Camta2 Canx Capza2 Cbx6 Ccni Cd47 Cd81 Cdc42se2 Cdc50a Cdh11 Cdh2 Celf4 Celf5 Cend1 Cep170b Cfap36 Chd3 Chst1 Chtop Cic Cldn11 Clip3 Clstn1 Cltc Cmip
Cnih2 Cnr1 Coro2b Cox5a Cpeb4 Cplx2 Cracdl Crmp1 Crym Csde1 Cspg5 Csrp1 Cstf2t Ctsd Ctxn1 Cyfip2 Cyrib Dbn1 Dbp Dcaf12l1 Dctn2 Ddit4 Ddx5 Dgkg Dkk3
Dlg4 Dnaja1 Dnajb9 Dner Dstn Dynll2 Ecrg4 Eef1a2 Eef1b2 Eef2 Efr3a Egr1 Eid1 Eif1 Eif1b Eif2s3x Eif4a1 Eif4g2 Eif5a Elmod1 Eno2 Enpp2 Epn1 Faim2 Fam131a
Fam171b Fbxl16 Fbxo11 Fgf13 Foxg1 Frrs1l Ftl2-ps Fus Gaa Gabarapl1 Gabbr1 Gabra1 Gabra5 Gabrb3 Gad1 Gdi2 Ghitm Git1 Gja1 Glrb Glud1 Glyr1 Gm13363 Gm14419 GM19420
GM19550 Gm2710 Gm3150 Gm3579 GM3601 Gm5643 Gnai2 Gnb2 Gng2 Golga7 Got1 Gpr37l1 Grina Grk2 Grm5 Gucy1b1 H1f0 H3f3a H3f5 Hivep2 Hk1 Hmgb1 Hmgn2-ps1 Hnrnpa0 Hnrnpa3
Hnrnph2 Hnrnpk Hnrnpu Hnrnpul1 Hsp90ab1 Hsp90b1 Hspa5 Hspd1 Hsph1 Icam5 Id4 Igfbp2 Igip Igsf8 Iqschfp Iscu Itfg1 Itgb8 Itpka Jph4 Kcnab2 Kcnc2 Kctd12 Khdrbs3 Kifc2
Klc1 Klhl2 Lamp1 Laptm4a Laptm4b Ldha Ldhb Lmo4 Lrp11 Lrrc4b Lrrc58 Ly6h M6pr Maged1 Magee1 Mal Mal2 Map1a Map1lc3a Map2k1 Map7d1 Mapk3 Mapk8ip1 Mast3 Mat2b
Mdh1 Mettl9 Mid1ip1 Mmp17 Morf4l2 Mpc1 Mrfap1 Mt3 Mag Psap Mtch1 Mtpn Myo5a Nalf1 Nap1l5 Napb Nars1 Ncdn Ndfip1 Ndrg2 Ndrg3 Ndufb5 Ndufb6 Ndufs2 Ndufs3 Necab2
Necap1 Nedd4 Nefl Nefm Nell2 Neurod6 Nnat Npdc1 Nptn Nptx1 Nrgn Nrn1 Nrsn1 Nt5dc3 Ociad1 Olfm1 Oxct1 P4htm Pacsin1 Pafah1b1 Pagr1a Paics Pcbp1 Pcdh8 Pcdhga10
Pcsk1n Pdia3 Pdxp Pfn1 Pgam1 Pgbd5 Pgm2l1 Pgrmc1 Phyhip Phyhipl Pink1 Pkia Pkp4 Plp1 Plppr2 Pls3 Pltp Ccn3 Pnma8b Polr2m Ppp1ca Ppp1cb Prdx1 Prickle2 Prkaca
Prkar1a Prkar1b Prkcg Prmt8 Prpf8 Prrt1 Psd Psma4 Psmb4 Psmb5 Psmb7 Ptges3 Ptk2b Ptma Ptn Ptprn Pura Pygb R3hdm2 R3hdm4 Rab11a Rab2a Rab5a Rab6a Rab6b
Rad21 Rad23b Ran Ranbp9 Rapgef2 Rasgef1a Rasl10b Rbbp7 Rcn2 Reep5 Retreg2 Rgs7bp Rheb Rhoa Rhob Cck Rnaset2a Rnf208 Rpl22 Rpl7 Rraga Rrp1 Rtn1 Rtn3 Rtn4
Scamp1 Scamp5 Scd2 Scg2 Scg5 Scn3b Scoc Selenok Selenop Senp3 Septin4 Septin5 Septin7 Septin9 Serinc1 Set Sez6l2 Sgk1 Sh3bgrl Shank3 Skp1 Slc17a7 Slc22a17 Slc24a3 Slc25a22
Slc25a23 Slc4a10 Smim13 Smim48 Sms Snca Sncb Snph Snx17 Snx2 Sowaha Sparc Spock2 Spop Spryd3 Sqstm1 Add1 Srp14 Ssr3 Stk25 Stmn4 Strn4 Stum Stxbp1 Suclg1
Sult4a1 Sv2a Sv2b Swi5 Syn1 Syn2 Synpr Syt11 Syt4 Taf9-ps Tafa2 Tceal3 Tcl1b3 Tkt Tle5 Tmbim6 Tmcc2 Tmem147 Tmem151a Tmem179 Tmem47 Tmem59l Tmx2 Tnks2 Tomm20
Tpi1 Trf Trim2 Trim32 Tspan13 Tspan3 Tspyl1 Tspyl4 Ttc7b Ttyh3 Tubb2b Tubb4a Tusc3 Ube2d3 Ube2e1 Ubl3 Unc80 Uqcrc1 Uqcrc2 Uqcrfs1 Uqcrh Usp22 Vamp2 Vapa Vbp1
Vcp Vdac3 Vgf Vsnl1 Wasf1 Wbp2 Wdr1 Wdr82 Wipf3 Yaf2 Ywhab Ywhae Ywhag Ywhaq Ywhaz Zbtb18 Zcchc18 Zfp365

Down-regulated or lower (106):
9630010G10Rik, Actb, Actg1, Aldoa, Aldoc, Aplp1, Apoe, Atp1b1, Atp5mk, Basp1, Calm2, Camk2n1, Clu, Cox4i1, Cox5b, Cox6a1, Cox6b1, Cox7a2, Cpe, Cst3, Ddn, Eef1a1, Enc1, Erdr1x, Ero1a,
Fam81a, Fth1, Gapdh, Gm10268, Gm10293, Gm10335, Gm13430, Gm4076, Gm5805, Gm6788, Gpm6a, Hba-a2, Hspa8, LOC100048552, LOC630855, Malat1, Meg3, Morf4l1-ps1, Nbea, Nckap1, Ndrg4, Ndufa13, Pebp1, Plekhb1, Ppia,
Ppp2r1a, Mbp, Ptgds, Rpl10, Rpl13, Rpl17-ps10, Rpl18a, Rpl23, Rpl23a, Rpl26, Rpl27a, Rpl28, Rpl3, Rpl31-ps12, Rpl34, Rpl35, Rpl35a, Rpl37a, Rpl37rt, Rpl38, Rpl39-ps1, Rpl4, Rpl41, Rpl7a, Rpl9,
Rplp1, Rps11, Rps14, Rps15, Rps16-ps2, Rps17, Rps19, Rps2, Rps21, Rps23, Rps26, Rps27rt, Rps28, Rps29, Rps3a1, Rps6-ps4, Rpsa, Selenow, Snhg11, Snrpn, Sparcl1, Sptan1, Srsf5, Tma7, Tmsb4x,
Tpt1, Ttr, Tuba1b, Ubb-ps, Uba52, Uqcrb

Study: GSE48911
